# linc1293 experiment 61

Organism: Mus musculus
Source: LncRNA2Target, expression changes after lncRNA knockdown or overexpression

Genes that go up (2):
Ulk2, Ifi207

Genes that go down (9):
Ifngr2, Tpgs2, Srek1ip1, Bloc1s5, Tesk1, Usp12, Slbp, Tceal8, Tcl1
